Gene list: Erdafitinib _SW48
Species: Homo sapiens
Database: Harmonizome dataset Tahoe Therapeutics Tahoe 100M Perturbation Atlas
Description: Erdafitinib perturbation in SW48 cell line (Tahoe Therapeutics)
Set type: drug perturbation
Association: gene-drug perturbation associations by differential expression of gene following drug perturbation
Measurement: gene expression by RNA-seq

Increased expression (100):
HSP90AA1, HSP90AB1, HMGA2, EGFR, LAMA4, IMMP2L, EGR1, RPS12, EEF2, ACTG1, RPS8, LAMB3, RPL35A, RAD51B, SGPP2, HNRNPA1, RCOR1, FHIT, LDHA, RPL23, ATXN1, HSPA8, ENO1, RPS17, SMAD3,
LOC102724023, RPL26, ABR, HNRNPA2B1, SEPTIN9, SRRM2, RPLP1, SYNE2, HSPD1, SLC2A1, DCBLD2, SGMS2, RPS19, EEF1A1, RPS3, RPL37A, RPL12, HNRNPU, RPL31, RPS4X, ITGA2, VCL, MYH9, KRT18, RPL17-C18orf32,
DSPP, NTSR1, RACK1, RPL34, EMP1, EFNB2, DST, MKI67, NPM1, RPL7, USP9X, NCEH1, CANX, ITPKC, PPP3CA, DOCK5, CTSB, EXOC4, RPS27A, LPP, SPTAN1, EXT1, RPL4, BIRC3, DNAJC5,
CD9, YWHAZ, RPL30, RPS27, ACTN4, RPL7A, ANXA2, FHL2, JARID2, PRKDC, ASPH, SET, EHBP1, SFTPA2, HERC4, SMYD3, TENM3, CALR, ZHX2, PDE4D, CCSER1, CALM1, TMSB10, LAMC2, ZSWIM6

Decreased expression (100):
HSPA5, CD36, GAPDH, PPP2R2A, GPRC5A, HILPDA, AREG, P4HA1, GOLGA4, ERO1A, TAF1D, COG5, PDE4B, USP3, CD55, GARS1, RNF145, OXR1, WAC, KDM6A, EREG, UBA6, RUNX2, TOP1, RBM39,
MARK3, RBPJ, ZNF292, LMO7, BRWD1, MAP4K5, MGAT5, TNFRSF10B, PUM2, TXNRD1, NEK7, NAMPT, TBL1XR1, TSC22D2, PTBP2, G2E3, SREK1, NUP58, KMT2C, SLMAP, NR4A2, PNISR, PTMA, CDC73, PPP2R5E,
RNF43, RAB6A, NPEPPS, STRN3, ZMYM2, NCOR1, PPFIBP1, RBM25, PALS2, TRA2A, OSBPL3, MAP3K2, NEMF, WDR45B, ASNS, RLF, CCNL1, OGA, ATP11B, PARD3, BIRC6, FAR1, MARCHF6, BBX, FHIP1A,
DHX15, TXNIP, PAN3, RAB3GAP1, SLC7A11, NDRG1, RICTOR, RAB1A, MIS18BP1, SEC24D, PPP4R3A, WDR43, PTPN12, NCKAP1, DYRK1A, RFX7, PAFAH1B1, SEC63, NKTR, ITPRID2, BTAF1, SEC24B, GDF15, RANBP9, ADAM9
